DDIT3
Homo sapiens, Harmonizome dataset LINCS L1000 CMAP CRISPR Knockout Consensus Signatures

DNA-damage-inducible transcript 3. This gene encodes a member of the CCAAT/enhancer-binding protein (C/EBP) family of transcription factors. The protein functions as a dominant-negative inhibitor by forming heterodimers with other C/EBP members, such as C/EBP and LAP (liver activator protein), and preventing their DNA binding activity. The protein is implicated in adipogenesis and erythropoiesis, is activated by endoplasmic reticulum stress, and promotes apoptosis. Fusion of this gene and FUS on chromosome 16 or EWSR1 on chromosome 22 induced by translocation generates chimeric proteins in myxoid liposarcomas or Ewing sarcoma. Multiple alternatively spliced transcript variants encoding two isoforms with different length have been identified. [provided by RefSeq, Aug 2010] (NCBI Entrez Gene Database, 1649)

Link: https://ncbi.nlm.nih.gov/gene/1649
Set type: gene perturbation
Association: gene-gene associations by differential expression of gene A following perturbation of gene B
Measurement: gene expression by L1000 assay

Increased expression (250):
FGFR3, PRDX2, NUSAP1, EPCAM, ST6GALNAC2, LYZ, DHCR24, CPVL, C7, CDCA4, BEX1, GAPDH, HMGB3, HMMR, CPE, TGFBR2, DPYSL3, SORL1, DLGAP5, DCXR, PSMC3, ID1, MYO5C, SPARC, XPO7,
SCNN1A, CTSK, AZGP1, RPS6KA1, SLC37A4, SERPINE2, POLE2, CA2, FUCA1, BIRC5, ZBTB20, HP, EIF2AK2, ACD, RNASEH2A, SELENOP, COL4A3, TCF4, TRMT5, MTHFD1, TNS3, RFC5, FABP7, CCNB1, SHB,
NQO2, CYP2B6, CRIP2, RFC2, PCCA, GOT2, CCP110, S100A2, AQP1, DNAJA3, GNA14, MPO, EPHX1, OIP5, UTRN, HOPX, IFRD2, HMBS, TSPAN5, KIF18B, NMU, HBB, CXCL12, CDH1, SNRNP25,
MYH10, CD200, CDS1, AHSP, SPARCL1, PDAP1, SRSF1, RAD23B, RAMP3, PLPBP, PDP1, GALNT11, MAP7, RPS4Y1, ID2, ST6GAL1, FBXO5, NCAPG2, TUBGCP4, ZBTB18, GUCY1A1, MEPCE, CYP26A1, ASCL1, SMCO4,
SERPINB6, FZD6, ID4, NUDT11, CX3CR1, NANOG, PIN1, PRKDC, JPT2, POLD2, GANAB, EPAS1, DIRAS3, FAM169A, ACAT2, MTAP, RFC3, POMZP3, ASF1B, MCM5, CCL19, OLFM1, NEK2, FKBP14, COL18A1,
CENPE, VAV3, COPS6, ESRP1, GPC4, SLC25A37, APOLD1, MSMB, ANP32A, ETS2, NIPSNAP2, L1TD1, GINS1, TTK, NUP85, PRMT1, SLC4A1, CACNA2D2, SPTSSA, CALCRL, CIRBP, SYBU, TXNIP, MTREX, ZNF589,
LRBA, TP53, ELP5, EFNB2, HS3ST3A1, SLC25A11, GPX3, CCNB2, COL10A1, FMO2, CHST15, FRY, AP2M1, TADA2A, ABHD2, ACKR1, HYOU1, ERI2, MSMO1, DUT, OPHN1, CEP57, POGLUT2, TAL1, DNMT3B,
ZC3H13, HIP1, TAF9B, LIN28A, HMGB1, TYW1, ICMT, GAMT, GPI, ZMYM3, USP13, GINS2, BUB1, XIC, CEP43, GLRX5, AURKB, NKX2-1, PDLIM2, LIG1, TBCCD1, NRN1, NR2F1, PARP16, MIPEP,
RFC4, KIF15, AUTS2, RDX, CDH3, F2R, CAMP, KIT, PNN, COQ8A, MSANTD2, GSTT1, SEL1L3, CELSR2, H2AX, MEF2C, CNTNAP2, SHMT1, ACTL6A, LPCAT1, GATD3, POU5F1B, FBXO11, AKR7A3, NF2,
NUDCD3, PSRC1, BPIFA1, RMI1, PTPRN2, PBX3, SORD, SYNE1, MARCKS, DHRS3, NCAPD2, VOPP1, NCAPD3, MYBL1, SRRM1, NASP, SERPINA1, PON2, ARL6IP1, OGFOD3, CPOX, RBM38, PCTP, HMGN2, MFHAS1

Decreased expression (249):
IFI44L, IFI6, IFI27, ATF3, TUBB6, IFIT1, SPINK1, ISG15, CA12, IFI44, MMP1, MX1, DKK1, AKR1C2, KRT7, CYP1B1, CXCL8, IFIT3, PLK2, PWP1, HSPB1, SERPINB2, GABRP, KRT23, ISG20,
ARMCX3, APOD, PLIN2, PTGES, CAMK2N1, RND3, BTG1, LUM, ATP2B1, WASHC4, OPTN, FKBP11, KLF6, TGFBR3, MT1X, SLPI, DDIT3, XAF1, SERPINB1, MLLT3, S100A11, SUPV3L1, PCNA, SCGB1D2, PPP1R15A,
OAS1, MT1M, DNM1L, AKR1C1, SRGN, FTH1, TNFSF10, KRT14, LXN, OAS3, SCGB2A1, CXCL11, HSPA1A, RRAGC, PPARG, RTN2, TSPO, PRAME, GPR137B, ASS1, CKAP4, CPM, EGFL6, MVP, RBM34,
CFB, HNMT, MGLL, RAB9A, OAS2, RSAD2, CRYAB, CXCL10, NUPR1, HMOX1, TUFT1, MORC4, FNDC3B, INAVA, LEPROT, TP53I3, JCHAIN, STAT6, BAG3, HERC6, GAS1, GPNMB, KYNU, PSMD10, DNAJB9,
MBOAT7, RAP1B, CTNND1, MATN2, ARMCX1, STMN2, HSPB8, SOWAHC, NT5E, PLAAT3, ANXA1, GPX2, OSR2, MT1H, ZFP36, SST, DCN, PPA1, OSBPL8, CLTB, GNPTAB, GALNT1, C14orf132, INA, AACS,
GBA1LP, GREM1, PLXNC1, ERGIC2, CHPT1, PAPSS2, SIX2, GADD45A, DRAM1, ADM, TAC1, CXCL5, TIMM22, GSDME, LRRFIP1, SNAI2, LITAF, GCNT3, RPS27L, MT2A, UPK1B, CD248, MYOF, CLEC3B, LHFPL2,
IFI35, GSDMB, CALB2, MXRA5, RBM47, TAOK3, VAMP8, MAB21L2, GNE, TXN, PYROXD1, H2BC5, POSTN, ARHGEF2, IFIH1, CAPG, STXBP2, ZNF706, PMP22, CXCL1, CD163, TPD52L1, DDX21, KCTD14, MFAP5,
IFIT5, TBL1X, CHAC1, L1CAM, CD58, TWF1, KIN, NCF2, PDLIM4, LGALS3BP, RCAN1, SP100, UBE2L6, DIPK1A, RBMS1, STK26, PYCARD, MT1F, MT1G, LY6E, RGS4, GPRC5A, CDC123, DUSP10, THSD7A,
CYP1A1, CHST11, MAMLD1, USP3, EMP3, THOC2, CTSD, HSPA6, TMPRSS4, ARL6IP5, PARP12, CD55, PLOD2, LAMB1, GALNT2, QPRT, CEACAM7, PBLD, TRIAP1, IL1R1, SQOR, APOBEC3B, VGLL3, CRY1, IER5,
PDCD4, ZIC1, DNAJB2, MEIS1, BRD4, SPATS2L, DNAJC6, SCGB2A2, MID1, FBLN1, PITX3, AKAP8, CXCL2, OASL, GLUD1, DUSP6, ARPC3, EIF5B, TDRD7, PEG10, SMARCA2, YWHAB, RTP4, GLRX
